Temuterkib_A-172
Homo sapiens, Harmonizome dataset Tahoe Therapeutics Tahoe 100M Perturbation Atlas

Temuterkib perturbation in A-172 cell line (Tahoe Therapeutics)

Set type: drug perturbation
Association: gene-drug perturbation associations by differential expression of gene following drug perturbation
Measurement: gene expression by RNA-seq

Increased expression (100):
TPM3 POTEF DCBLD2 B2M VEGFA HSP90AB1 MSN PALM2AKAP2 MYH9 BHLHE40 NFE2L1 HSP90AA1 HNRNPA2B1 KLF7 PPP1R15A FTH1 EIF3A DST YWHAQ HDAC9 HNRNPA1 GLS2 BRD2 EGR1 UAP1
TXNRD1 FOSL1 YWHAG EIF4G1 RPS6 ITGB1 SEPTIN9 MB21D2 CCNL1 EEF2 HNRNPH1 GOLGA4 CRIM1 LDHA FNDC3B ADAM9 KTN1 RNF145 EIF4G2 UBE2H OPTN EZR EEF1G ERBIN SET
ZBTB43 MCFD2 TNFRSF10B SF3B1 CREB5 AXL MIDEAS PNN GADD45B HSPD1 SLC2A3 DSPP GLIS3 PHLDB2 HIVEP2 HNRNPM RNPS1 YBX1 NHS RRM2 BCL2L1 LENG8 TSC22D2 TMED2 LOC102724023
SMC3 SEMA3C PTK2 SLK ATXN1 ZNF148 SMG1 SMC1A PSD3 ATP13A3 SRRM2 AKAP9 PLEC EGLN1 MATR3 RIPK1 UACA RPL13A CCT5 ZNF146 RNMT ANXA5 ANK2 UBA6 ANKRD1

Decreased expression (100):
VIM, GAPDH, TMSB10, HSPA5, IGFBP3, AHNAK, UBC, ADAMTS6, COL5A1, LOX, ABI3BP, S100A10, PLAT, PODXL, CDH13, COL3A1, S100A6, FN1, LMNA, DLG1, CSTB, SLC39A11, PTMA, KCNQ5, CACNA2D3,
CD99, THBS2, SEMA5A, MARCKS, SUCNR1, PRSS23, CCND1, SPARC, SLC38A1, AUTS2, NAV1, COL8A1, CANX, RIGI, RABGEF1, S100A4, ZC3HAV1, TPT1, EGFR, FRMD4A, ANXA2, MSI2, CUX1, IFIT3, CDC42EP3,
SERPINE2, MT2A, HLA-B, FLT1, TFPI, PDIA3, RPS6KA2, DHRSX, TAGLN2, CALR, SCD, NUCKS1, ERRFI1, COL1A2, TM4SF1, SORBS2, AHNAK2, ARL6IP1, DGKG, FSTL1, MT1X, SAMD9, CYTH3, COL5A2, CD59,
HLA-C, RRBP1, RPS24, SLC25A37, HSP90B1, LRRC17, ZMYND8, SLC5A3, GNB4, GNAS, ZNF217, KRT81, CAPN2, P4HA2, RPS27A, NDRG1, IFI16, KDM4B, ACTG1, MACF1, PBX3, HSPB1, TNS3, MRPS6, RAB1A
